Gene set: LJP006 HME1 3H-QL-X-138-10
Species: Homo sapiens
Database: Enrichr library LINCS L1000 Chem Pert
Set type: genes differentially expressed after treatment with a drug or compound
Resource: https://clue.io/

Up-regulated or higher (90):
CPS1, SAT1, BTG1, GNAI1, TFAP2A, TIPARP, TSC22D1, GMDS, ELF3, HOXC6, DDIT4, CXCL2, SIK1, IKBKB, FXYD2, HLA-DQA1, CYP1B1, TSC22D3, TBC1D31, TOB1, DDIT3, BHLHE40, PRPF4, ZDHHC11, CPE,
FAM13A, GDF15, TMPRSS3, CEBPD, PEG10, NFKBIA, PMAIP1, CRELD2, CGA, BCL6, MTCL1, CDKN1C, NTS, CXCL8, ACTG2, RGS1, NBPF10, SOD2, PCSK1, H2AC6, TCIM, IRS2, CCNL1, KHDC4, SSBP2,
GADD45A, GRAMD1C, GALNT7, EGR1, IFRD1, HES1, DUSP4, CLDN10, TFF3, NR4A2, CDKN1B, DEPP1, IDO1, MAP7, KCNE4, GCH1, C3, TBXA2R, KYNU, ATF3, KLF6, TRPS1, ZFP36, NUPR1, RGS2,
NFIL3, DUSP1, PTGER4, DDX17, KLF9, ARL4C, NNMT, CROCCP2, PER1, GADD45B, CHI3L1, MX2, NEAT1, NIBAN1, TNFAIP3

Down-regulated or lower (45):
OLFM4, HPGD, TCF4, SERPINB3, RAB38, HAS2, CNIH4, LXN, TGFB1, SLC30A1, CKB, CCNF, SERPINB4, CTSB, PI3, EZR, CEACAM7, HMGA2, NETO2, PTPRE, CDK5R1, CAPG, LTBP2, COCH, LCN2,
RGS4, TSPYL5, MARCKS, PDGFA, ANXA3, PNMA1, CDCA4, ERO1A, MXRA7, TLCD3A, EIF1AX, SLC7A1, DNAJB1, SPINK5, MALL, MAT2A, TNS1, SPTBN1, CCND1, SC5D
